# valproic acid_homo sapiens_gpl6244_gse23909

Organism: Homo sapiens
Source: Harmonizome dataset GEO Signatures of Differentially Expressed Genes for Small Molecules
Set type: small molecule perturbation
Association: gene-small molecule associations by differential expression of gene following small molecule perturbation
Measurement: gene expression by microarray

Increased expression (257):
ABCA1, ABCA9, ACKR4, ACSL5, ACYP2, ADAMTS18, ADI1, ALG14, ALYREF, ANGPTL1, ANLN, ANXA3, APOBEC3A_B, APOBEC3C, ARHGAP11A, ARHGAP11B, ARHGAP24, ARSB, ASPM, ATF5, AURKA, AVEN, B3GLCT, B3GNT5, BCL6B,
BHLHE40, BMX, BNC2, BORCS7-ASMT, BRPF3, BUB1, C1QTNF5, C1QTNF6, C1RL, CARD6, CASP1, CAVIN3, CBFB, CCDC80, CCL2, CCNA2, CCNB1, CCNB2, CD200, CD34, CDC20, CDCA3, CDCA8, CDK1, CENPE,
CENPF, CENPO, CHD3, CIP2A, CISD2, CLEC14A, CLEC1A, CLSPN, CMAHP, CMC2, CNTNAP3B, CPNE5, CREBBP, CSGALNACT1, CTSO, CTSS, CXCL10, CXCL2, CYTH2, DEPDC1, DHRS3, DIPK2B, DLGAP5, DLL4, DMTN,
DNPH1, DPP3, DRC8, EFNA1, EFNB2, EMP1, EPC1, ERMAP, EVI2B, FAIM, FAM124B, FAM217B, FBXO5, FERMT3, FOXM1, FUS, GABPB1, GDF3, GIMAP2, GIMAP6, GIMAP7, GJA4, GJA5, GLT8D2, GMEB1,
GPR146, GPX7, GTF2I, GTF2IRD2B, GTF3C6, GTSE1, GUCY1A1, H2AC4, H2BC12, H2BC3, H2BC4, HMGA2, HMGN2, HMMR, HOMER3, HTR2B, ICAM1, IFI35, IFIT2, IFIT3, IL33, IL33R, IQGAP3, KANSL1L, KAT6B,
KBTBD2, KEAP1, KIF15, KIF18B, KIF20A, KIF20B, KIF23, KIF2C, KIF4A, KIFC1, KIT, KLHL3, KLRG1, KNL1, LANCL2, LCORL, LGALS9, LGALS9C, LMNB1, LOC100129518, LRIG3, LRRC17, LRRC70, LTBP2, MCM9,
MCTP1, MILR1, MKI67, MLIP, MPDU1, MRAP2, MSRA, MTHFS, MYBL2, N4BP2, NAALADL2, NCAPH, NCOA5, NDC80, NEXN, NIPAL2, NMI, NNMT, NOD1, NOS1, NOX4, NRP1, NSMAF, NSUN4, NUF2,
NUPR1, OMD, OTC, PAK6, PALMD, PBDC1, PBK, PBLD, PBRM1, PDCD1LG2, PHF11, PHF19, PIGW, PLA2G4C, PLK1, PLK4, PMF1, POLDIP3, POLR2A, POSTN, PRC1, PTCHD4, RACGAP1, RAMP2, RFTN2,
RGS7BP, RPL22L1, RRM2, RSKR, RUNX1T1, SAMD9L, SELP, SERPINB8, SERPINH1, SHCBP1, SIRPB2, SKA1, SKA3, SLC25A21, SMC1A, SMPDL3A, SNCAIP, SNORD14E, SPAG7, SPARCL1, SPC25, STAG1, STS, SULT1B1, SUSD1,
TAX1BP3, TFRC, THSD7A, TIMCC, TIMELESS, TLCD3A, TLR3, TM4SF18, TMEM106A, TMEM117, TMEM255B, TMEM87A, TOE1, TOX, TP53, TP53I3, TPX2, TRA2A, TRIM22, TRIP13, TUBA1C, TYMS, USP18, USP41P, VCAM1,
VEPH1, VPS52, XAF1, XBP1, ZFX, ZNF423, ZNF618

Decreased expression (182):
CDON SV2A NOSTRIN ADGRB2 CMKLR1 TEX15 UNC13A GDAP1 TSPAN33 SERPINE2 RUNDC3A CRMP1 GPR160 VSNL1 NELL2 RNF157 SLCO4C1 CADM3 ANO5 PEG10 TMEM108 CCL23 DNER MAPK8IP1 MAL2
NID2 L1CAM NME5 RERG ALDOC ELAVL3 CCDC68 CABCOCO1 SEPTIN3 ATP1A3 GLB1L2 TYMSOS GPX3 PKP2 TSHZ2 DPYSL5 LRRN1 SLC29A4 POGLUT2 SPAG6 DENND2C CD274 LOC642533 RRAGD GLIPR2
SFRP1 TTLL7 ITGA8 PLEKHH2 ENPP5 PLS1 SATB2 ITM2A CHRM4 FGFR4 AREG GABRQ ARRDC4 PPM1N EFNA3 HLA-DRB1 FBXO16 CKB TLCD4 NRIP3 TMEM38B FAH CCDC110 SLC2A12 ITGA11
FRAS1 ZNF277 IFI30 IQGAP2 SERPINI1 F2RL2 CPA4 TXNDC16 PDE5A RBM11 MAP9 ATP1B2 DZIP1 SCUBE1 DNAJC5G NEFH EDNRB SYT13 FAM229B TEX9 DIPK1A SLC46A3 WDR17 GFPT2 TMEM232
SLC38A3 PDE2A MAPRE3 CACNG7 PLCD1 NMNAT2 BRINP1 CLGN GALNT13 LOC100132147 VAV3 ROPN1L PTPRU PPARGC1A TUBB2B CD24 GUCY1B1 SLC1A1 NDNF MAP1A SNAP25 CXADR SLC4A11 ANKEF1 MLF1
STARD5 GMFG LAYN HPSE PDGFC GK3 RAB39B SYT1 ACSS3 GPC3 ENPP2 SLC4A8 PAQR5 BEX1 DUSP10 STC1 FXYD7 ATP1B1 GK DNAJC12 NCAM2 DNM3 TOM1L1 PARM1 TMEFF2
CA12 PAIP2B ITGA9 SCAMP5 APLP1 ZNF204P NCAM1 PLAT PRKCB HYKK THY1 FLRT3 GALNT16 FAIM2 RHOF STMN2 NEO1 ENO2 ITM2C PNMA2 GPR155 VAT1L CYFIP2 FHIP1A RAB3B
KIF1A LRRN3 CCDC148 ELOVL4 TC2N PLPPR4 SLC30A3

Study: GSE23909
Link: http://www.ncbi.nlm.nih.gov/geo/query/acc.cgi?acc=GSE23909
